LOMEGUATRIB
Homo sapiens, Enrichr library Proteomics Drug Atlas 2023

Set type: proteins whose abundance changes after treatment with a compound
Resource: https://www.nature.com/articles/s41587-022-01539-0

Up-regulated or higher (144):
LAGE3, POLR2I, SLFN5, GRAMD2A, RNF168, SNAPC2, PHYH, EME1, ADIPOR1, MEGF8, IMPACT, POLR2K, SGSH, RPL27A, CCDC9B, LAMB2, ARNT, CEP295, MTFP1, POTEI, CPAP, SLC3A2, TSTD1, RAB11FIP2, LTBP1,
DAP, HNRNPC, CMTM4, LMF1, TAB3, FGFR2, DOCK10, MOCS2, XXYLT1, KRT8, GPAM, ZNF670, DNAJC14, SPIRE1, SEC62, NDUFB8, ADI1, RAB17, TJP3, TAF4B, UQCC1, DKK1, CERS4, WIZ, ZNF280B,
ABCB8, GDE1, GLRX, KLF4, OGDHL, ETV3, GDAP1, CCAR2, STYX, ZCCHC10, FKBP14, PCK2, DEPDC1, N4BP2L2, DCAKD, AP1G2, TMEM160, MTG1, ZNF707, COPS7B, IQCB1, OSMR, AZGP1, KLHL24, CHSY1,
CCDC112, SPIDR, SEMA6B, FAAP100, MACC1, GALNT18, KAT6B, RABL2A, KCTD14, ICOSLG, NEIL3, GUK1, BET1L, ZFP30, ZNF22, STYK1, MARCHF7, CDON, ANP32E, MAD2L1BP, COX5B, RGS12, SGCE, TADA2A, YY1AP1,
CTDSPL, LRP11, TAF1B, ZIC2, CLK4, TUBGCP6, PAQR7, TMEM101, SAP30L, NMNAT3, ACTR1B, HACD2, BRD3, USP31, SLC29A2, UBOX5, COX7A2, NDUFA3, TAF10, GRK5, MED8, HDHD2, NCKIPSD, PLEKHJ1, CDC25A,
MTHFD2, PLXNA3, SLC7A1, ZNF57, PRX, ATP5MG, PWWP2B, CLK1, CD81, CDS1, PRDM4, BCKDK, FAM234A, MYNN, ZNF335, DCLRE1C, TAF9B, HACD1, CUL9

Down-regulated or lower (145):
- AASS (aminoadipate-semialdehyde synthase)
- ABCB1 (ATP binding cassette subfamily B member 1)
- ACD (ACD shelterin complex subunit and telomerase recruitment factor)
- AGAP1 (ArfGAP with GTPase domain, ankyrin repeat and PH domain 1)
- ALDH1A2 (aldehyde dehydrogenase 1 family member A2)
- ALDH1A3 (aldehyde dehydrogenase 1 family member A3)
- ALG10B (ALG10 alpha-1,2-glucosyltransferase B)
- ALG12 (ALG12 alpha-1,6-mannosyltransferase)
- ANXA6 (annexin A6)
- AP1S2 (adaptor related protein complex 1 subunit sigma 2)
- ARFGEF3 (ARFGEF family member 3)
- ARG2 (arginase 2)
- BACH2 (BACH transcriptional regulator 2)
- BORCS6 (BLOC-1 related complex subunit 6)
- BTN2A1 (butyrophilin subfamily 2 member A1)
- CA8 (carbonic anhydrase 8 (inactive))
- CALB2 (calbindin 2)
- CCDC158 (coiled-coil domain containing 158)
- CDA (cytidine deaminase)
- CLASP1 (cytoplasmic linker associated protein 1)
- CLDND1 (claudin domain containing 1)
- COA6 (cytochrome c oxidase assembly factor 6)
- COP1 (COP1 E3 ubiquitin ligase)
- COX16 (cytochrome c oxidase assembly factor COX16)
- CRYBG2 (crystallin beta-gamma domain containing 2)
- CYP4F22 (cytochrome P450 family 4 subfamily F member 22)
- DDX60L (DExD/H-box 60 like)
- DMD (dystrophin)
- DNAH1 (dynein axonemal heavy chain 1)
- DNAJC25 (DnaJ heat shock protein family (Hsp40) member C25)
- DTX3L (deltex E3 ubiquitin ligase 3L)
- ELF3 (E74 like ETS transcription factor 3)
- EPHX4 (epoxide hydrolase 4)
- ETS1 (ETS proto-oncogene 1, transcription factor)
- EXPH5 (exophilin 5)
- FAAH2 (fatty acid amide hydrolase 2)
- FADS3 (fatty acid desaturase 3)
- FAM177A1 (family with sequence similarity 177 member A1)
- FAM241B (family with sequence similarity 241 member B)
- FANCM (FA complementation group M)
- FBRS (fibrosin)
- FBXL15 (F-box and leucine rich repeat protein 15)
- FBXO31 (F-box protein 31)
- FBXO44 (F-box protein 44)
- FCHSD1 (FCH and double SH3 domains 1)
- FDFT1 (farnesyl-diphosphate farnesyltransferase 1)
- FER1L5 (fer-1 like family member 5)
- FKBPL (FKBP prolyl isomerase like)
- FURIN (furin, paired basic amino acid cleaving enzyme)
- GAB1 (GRB2 associated binding protein 1)
- GAS2L3 (growth arrest specific 2 like 3)
- GDF15 (growth differentiation factor 15)
- HAS3 (hyaluronan synthase 3)
- HLA-B (major histocompatibility complex, class I, B)
- HM13 (histocompatibility minor 13)
- HMGCR (3-hydroxy-3-methylglutaryl-CoA reductase)
- HMGCS1 (3-hydroxy-3-methylglutaryl-CoA synthase 1)
- HSPA1L (heat shock protein family A (Hsp70) member 1 like)
- INPP5J (inositol polyphosphate-5-phosphatase J)
- IRAK1 (interleukin 1 receptor associated kinase 1)
- IRAK2 (interleukin 1 receptor associated kinase 2)
- JUN (Jun proto-oncogene, AP-1 transcription factor subunit)
- KITLG (KIT ligand)
- KLF13 (KLF transcription factor 13)
- KLHL15 (kelch like family member 15)
- KMT2B (lysine methyltransferase 2B)
- LRFN3 (leucine rich repeat and fibronectin type III domain containing 3)
- LRRC58 (leucine rich repeat containing 58)
- MAPK14 (mitogen-activated protein kinase 14)
- MAPRE3 (microtubule associated protein RP/EB family member 3)
- MAZ (MYC associated zinc finger protein)
- METTL6 (methyltransferase 6, tRNA N3-cytidine)
- MYL9 (myosin light chain 9)
- MYT1 (myelin transcription factor 1)
- NAV2 (neuron navigator 2)
- NF1 (neurofibromin 1)
- NLRP1 (NLR family pyrin domain containing 1)
- NOP16 (NOP16 nucleolar protein)
- NRBF2 (nuclear receptor binding factor 2)
- NRP1 (neuropilin 1)
- PBX3 (PBX homeobox 3)
- PDE4DIP (phosphodiesterase 4D interacting protein)
- PDE8A (phosphodiesterase 8A)
- PIP4P2 (phosphatidylinositol-4,5-bisphosphate 4-phosphatase 2)
- PKHD1 (PKHD1 ciliary IPT domain containing fibrocystin/polyductin)
- PLCL2 (phospholipase C like 2)
- PLK2 (polo like kinase 2)
- POP5 (POP5 ribonuclease P/MRP subunit)
- PPP1R11 (protein phosphatase 1 regulatory inhibitor subunit 11)
- PRAME (PRAME nuclear receptor transcriptional regulator)
- PRKCE (protein kinase C epsilon)
- PRKD3 (protein kinase D3)
- PRODH (proline dehydrogenase 1)
- PRXL2A (peroxiredoxin like 2A)
- PTOV1 (PTOV1 extended AT-hook containing adaptor protein)
- PTP4A1 (protein tyrosine phosphatase 4A1)
- PTPN21 (protein tyrosine phosphatase non-receptor type 21)
- PTPN3 (protein tyrosine phosphatase non-receptor type 3)
- PTPRE (protein tyrosine phosphatase receptor type E)
- PXDN (peroxidasin)
- RAB36 (RAB36, member RAS oncogene family)
- RARA (retinoic acid receptor alpha)
- RELT (RELT TNF receptor)
- RNF7 (ring finger protein 7)
- RPL37 (ribosomal protein L37)
- S100A5 (S100 calcium binding protein A5)
- S100PBP (S100P binding protein)
- SEPTIN5 (septin 5)
- SEZ6L2 (seizure related 6 homolog like 2)
- SLC17A5 (solute carrier family 17 member 5)
- SLC4A3 (solute carrier family 4 member 3)
- SORBS1 (sorbin and SH3 domain containing 1)
- SOX12 (SRY-box transcription factor 12)
- SQLE (squalene epoxidase)
- STK17A (serine/threonine kinase 17a)
- SUCO (SUN domain containing ossification factor)
- SYNE3 (spectrin repeat containing nuclear envelope family member 3)
- SYTL3 (synaptotagmin like 3)
- TAF11 (TATA-box binding protein associated factor 11)
- TATDN2 (TatD DNase domain containing 2)
- TIMM8B (translocase of inner mitochondrial membrane 8 homolog B)
- TIMP2 (TIMP metallopeptidase inhibitor 2)
- TMEM184C (transmembrane protein 184C)
- TMOD1 (tropomodulin 1)
- TNFRSF21 (TNF receptor superfamily member 21)
- TNIP2 (TNFAIP3 interacting protein 2)
- TRIM5 (tripartite motif containing 5)
- TRIM8 (tripartite motif containing 8)
- TRIML2 (tripartite motif family like 2)
- TSPAN15 (tetraspanin 15)
- TWSG1 (twisted gastrulation BMP signaling modulator 1)
- UNC93B1 (unc-93B1 regulator of TLR signaling)
- VEZT (vezatin, adherens junctions transmembrane protein)
- WARS2 (tryptophanyl tRNA synthetase 2, mitochondrial)
- YPEL5 (yippee like 5)
- ZBED2 (zinc finger BED-type containing 2)
- ZDHHC2 (zDHHC palmitoyltransferase 2)
- ZDHHC3 (zDHHC palmitoyltransferase 3)
- ZKSCAN3 (zinc finger with KRAB and SCAN domains 3)
- ZNF440 (zinc finger protein 440)
- ZNF511 (zinc finger protein 511)
- ZNF618 (zinc finger protein 618)
- ZNF729 (zinc finger protein 729)
- ZNF827 (zinc finger protein 827)
- ZNF91 (zinc finger protein 91)
